Organism: Homo sapiens
Source: BioGRID ORCS (part 2 of 2)
Library: GECKO v2 (CRISPRn, knockout, Cas9)
Format: Pool, positive and negative selection
Genes scored: 20697
Analysis: MaGeCK
Hit criterion: Score.2 (p-Value) < 0.05
Study: Zhuang X (2019), PMID 31921143

Hits, continued:
AGT, NOL11, FAM76B, EDDM3B, KLB, TBCC, RNF185, L3HYPDH, TIMM21, LRRCC1, CDCA7L, GPR65, XBP1, CABCOCO1, VAX2, ZIC3, CRY2, ZNF395, CLRN1, PSMG2, STAM2, RASSF3, GPR12, ARHGAP36, STAP1,
HNRNPA0, CPA5, PTH2, GRB7, CARMIL2, BSPRY, CFAP410, SLC36A2, TMEM139, KCNA6, KLHL42, MDK, H3C10, ZNF239, SLITRK5, NDUFA12, SLC34A2, CD34, CFAP43, BHLHE22, CYFIP1, NAIP, TSSK2, WBP4, CPNE6,
DNAJB7, GCDH, NEGR1, FBXL19, GALNT1, ALOX5AP, SOSTDC1, LYPD6B, STARD13, RPS19, SUGCT, CALHM3, COXFA4L2, TSPYL1, SMCO3, BBS2, ARL4D, RANBP6, YY1, FUT1, LINC02877, CCN3, PIDD1, SLC16A6, INTS1,
FITM1, TBC1D24, NR5A2, CYBB, RAD23B, INTS13, PHKA2, UNC45A, C10orf105, GREM1, PDZRN3, KLK13, USP39, OR2D2, SPTLC2, ZNF541, TNFRSF1A, TAS2R13, OLAH, GTSE1, ETV6, OPN1MW, ELAVL4, OPN3, PBX1,
CARD11, LTBR, F7, RPLP2, CACNA1S, SP3, PPP2R2A, SLC26A2, PLEKHG1, SCMH1, TBC1D16, KRTAP9-8, KIAA1143, OR9G4, OR6A2, FAT2, FSD2, LGALS2, VILL, CHUK, GPR3, CD164, NUDCD3, RAD51C, ABHD5,
NPPA, OPRK1, DPP9-AS1, MIEN1, PDIA5, WDR74, DENND5B, SAV1, AMPD3, MYOT, LAMB2, CFAP418, ABCB9, RFK, PERP, RPP40, AKAP4, PTEN, GIT2, QRICH1, HOXA9, MSH6, IER5, IGLON5, KRT72,
AGBL2, TNNC1, ATCAY, TMEM125, ERCC8, KIF2A, C1orf74, SLC38A9, SELENOT, PIGX, TM4SF1, PGLYRP1, DRC11, JCAD, CALCB, GBP4, CERS3, TMEM225, SCIN, STRIP2, BID, DCAF4L2, UBE2D3, FRMD6, CLHC1,
COQ9, TRMT44, HLTF, STAC3, COLEC12, MTERF3, ANKRD18A, SIAH2, HECTD2, PRKAR1A, RNH1, BIRC3, FUT4, THEMIS2, TM6SF2, ATOSB, EFL1, NTS, RRAS2, CLU, NUCKS1, P4HB, BFSP1, MORC1, SUMO3,
NAGA, APOA1, VWA3A, KANK2, SLC26A4, PAK3, RGS9BP, MRPL22, NOX5, H1-4, PAQR7, LIPE, SYNC, AP2A1, BAIAP2, PCYOX1L, POU3F4, PARD6A, UNG, IFT74, RASL10B, NANOS2, LILRA4, DNAJB14, AGK,
DALRD3, METAP1D, FNDC3B, ASNS, SENP2, IL27, PRSS53, BTF3L4, FADS6, TMCC2, PARM1, PHACTR2, STX11, CILK1, TSPOAP1, TRIR, PPP2R5C, GRK1, PCSK6, CYP3A43, SRSF11, EBF2, PTAFR, CAPN3, XPA,
KCND3, FADS3, MTMR6, ARIH2OS, ZNF346, TWNK, POU5F2, SOX4, CLXN, TMEM167B, SERPINF2, ZFYVE21, ARHGEF16, PCARE, TNS1, AQP8, PELI3, DTNA, OARD1, PTK7, UBE2C, OPN4, BIRC6, DHCR24, VBP1,
NKIRAS1, HSF1, USP7, ARVCF, ERBB4, C6, CRABP2, LANCL1, MMP8, FBXO45, TRIM45, PRDM6, TAB3, NDUFA1, GCHFR, ATPAF2, A2ML1, TRPM5, ZNF786, EPHX4, PTTG2, DHTKD1, SGCE, MS4A5, OR8H3,
CYBRD1, NRDC, TMEM179, COL6A2, GOLGA8O, KDELR3, TLX3, ISYNA1, ATP6V1A, RBM39, ZNF570, HOMEZ, MIS12, MANBA, AKR1B10, MANEA, STX1A, FAM50B, ANKRD34B, PRPF40B, TFF2, GNAS, PI4K2B, KCNK18, NOL6,
LARS1, CEMIP, ATP5MJ, HMGB3, DMAC2L, FAIM2, TRHDE, CANT1, IL22RA2, ANP32A, KRT71, FUNDC1, SAP25, CYP26C1, TAB2, SOAT1, CFAP57, LYZ, NKX1-2, S1PR3, ASS1, BFSP2, NDEL1, APAF1, ADIG,
SLFN11, NDRG4, SLC14A1, GABRA5, MLH1, TMC4, SDHAF4, S100A8, SERINC4, GAREM2, MCM4, DYRK1B, EPHB2, PLXNA4, USP49, HOXA3, C16orf78, TEPSIN, C8A, SLC25A37, SAP30, AGO2, SIKE1, SRSF8, LTV1,
SRL, ASPH, ZFP3, UBXN7, KRTAP8-1, RNF8, BMERB1, AKR1B1, TAX1BP1, RPS9, INO80D, CFHR1, HBP1, PRR35, VPS41, MYL12A, TTC22, ZNF354A, COL16A1, SERINC2, ZCWPW1, SNX20, SPINK13, USP15, SCOC,
AHR, HINFP, SLC22A2, RAB40A, NADK2, INPP4A, PRSS8, ADGRE1, PPM1J, SLURP1, NME6, MAP2, GTF2IRD1, AAGAB, ZNF34, LTAP1, SH2B2, PLRG1, RALGDS, PIGG, TAGLN2, TTC4, DAPK1, PLEKHG7, ATE1,
TTC7A, HMOX1, KCTD18, HACD3, SLC35D4, ACTMAP, PLVAP, FAH, CRHR1, EVL, MYL6, SAXO2, RHOC, PUS3, FSTL4, RBM46, NEU2, C1orf216, DBNDD1, DND1, NME7, SLC25A15, SORCS2, CPPED1, SPOP,
TOMM7, CLDN20, DGCR8, KRTAP3-1, ZBTB34, SLC22A4, NAGLU, TAF7, RNASEH2A, ANKRD54, CFAP119, GFOD2, WIZ, ANGPTL3, BYSL, TSSK3, DAP, NT5C3A, MLLT3, TOMM22, LRBA, MAP4K1, CIMAP1C, PALM2AKAP2, OR13C9,
SCAP, NRIP2, AMMECR1L, TMOD2, TMOD3, UBE2L6, DCDC2, EMCN, WASHC5, MUTYH, IPMK, FHOD3, CLECL1, MSANTD3, HEY2, MTERF2, LZTS1, APOL1, ARF4, SLC25A41, PANX1, PLEKHG2, SIRPB2, ZFP69B, CIDEB,
SLC6A15, NRSN2, TAPBPL, CD44, ZBTB11, BMI1, CSE1L, MYRIP, ARHGAP31, IMPG2, VAMP8, CARS1, C19orf73, SHBG, TMCC3, CRACR2A, HAL, ZNF586, ARMC10, RBBP4, ZNHIT6, QTMAN, EPM2A, HNRNPUL2, FNDC3A,
UTP4, VIP, CIDEA, EIF3J, WDR19, SYF2, KIF18A, LMOD2, OR52I1, NUP58, OR4P4, RSRP1, BRICD5, SPINK5, PHF20L1, GNB5, NFU1, TOR1AIP1, RACGAP1, TMPRSS13, ATRN, SGF29, RBBP8, EN2, ZNF280D,
S100G, TOMM34, CRYBA4, HMG20B, ACER3, SRPX, MXRA7, FBXL8, GTF2A1L, INSRR, CAPN5, YWHAZ, DNAJB8, OXNAD1, MBOAT7, C19orf18, TXNL4B, DNAJC11, RPL22, ZNF714, TMEM269, RPL5, PAFAH2, ACTR3B, DDI2,
RPS23, FERMT2, DOCK10, GLYCTK, PRKAR1B, PARP4, HASPIN, TSGA10IP, GUCA2A, PCDHB14, STARD6, F9, LINC01465, RAVER2, PLTP, SLC25A6, EOGT, ARID1B, PTPN22, H2BC8, EXD1, ID1, TPST1, PRIM1, RACK1,
SLC9B2, CD80, CDKN2AIP, MAB21L4, OR5I1, SAFB2, UBE2N, BMP15, FZD1, SLC38A1, ADH6, SLC2A1, AVL9, IFT38, GJA3, SSPOP, C8B, CCDC80, SBDS, EXOSC2, EBP, HMX2, EIF2B2, KNTC1, H2AC13,
BMP4, MTFMT, TMEM204, HENMT1, PITPNB, PITPNA, GBA2, EEF2, PUF60, ACSM5, CTSA, C3orf62, CHRNB4, PDHB, PPIAL4A, INSL3, FCRL5, CSKMT, PLEKHA4, CYGB, RBM41, SURF2, ZFYVE9, THADA, ZMYND8,
NCKAP1L, AACS, HLCS, FAT1, MRAP2, OR9I1, TM4SF5, PCLO, DNAAF5, TMEM248, FIMP1, STON1, JAG2, ZNF536, RORA, UQCR11, PHLDA3, RGS22, SORL1, POU2AF2, TRIM40, GPR179, AMT, LGI2, FKBP11,
KCTD9, ZNF394, TRIM6-TRIM34, INTS6, APOBEC3F, CHKA, CBLN4, CBY3, DPT, KRTAP5-10, CHPF2, NGF, BBS1, EFNA2, PEX11B, CMC1, THAP6, KRT81, LEMD1, MYC, PLEKHG3, KANSL2, BLOC1S3, H4C1, NUDT14,
PACC1, HPGDS, OR4S1, ABHD16B, PEX11A, APCS, ALG1L1P, DLAT, MYH9, SPA17, SLC9A7, CD300LF, BRI3, OR2M3, ZNF599, COA3, TXNRD3, EFNB1, ANAPC10, KIF16B, SLC6A4, GALR1, DDX19B, GPN1, TRMT10C,
PLK3, NXN, GPT, C1orf185, PRPS1, FAM117B, PROK1, PIGC, ZNF2, NCF2, CCDC7, SPATA6L, SLC36A4, CCN4, MFAP1, CDAN1, USP17L15, NR0B2, SGO1, CXCR2, ASB11, PWP1, DUSP10, ZNF384, TRIM28,
CD226, HDAC8, HCN1, RDH11, VPS45, EIF2A, CELSR2, RNF114, CALU, DCAF16, SMYD5, PRDX1, GSTM4, OR52R1, DSPP, ALKBH3, THOC7, IZUMO2, RGS5, UFC1, FTSJ1, SPARC, LYPD3, FRMD1, AFG2A,
HDGFL2, DNM2, KCNH4, EMB, APOA4, SNTG2, TMEM86B, WASHC2A, GNG3, H4C9, LEFTY1, GFM1, KLHDC7A, MOGAT1, CITED4, FAM135B, CCDC190, MMACHC, GDF2, GLRA2, IFT20, BPIFB6, CASTOR3P, TP53TG5, AP5S1,
VANGL1, FITM2, HVCN1, ZDHHC14, SPANXA1, KCMF1, DSC1, ADAM19, BCL10, CD22, RAB27B, IMMT, AIMP1, ST7L, KCNK6, TSTD1, CHDH, INPP5K, ABHD11, MTCH2, RIN3, OR52B2, MMP2, TUB, KCTD10,
SLCO1B1, KIF4A, RAD17, NDFIP1, DPYD, ZNF211, TRDMT1, NTM, SAXO6, ALDH8A1, EQTN, FBXO25, C2, IL6, FRMPD1, GDAP2, PGGT1B, IQCH, PHTF1, ATP2B2, PPID, INPP5J, PAK1, MS4A10, FOXB2,
C6orf136, VCAM1, FAM9B, RPN1, MAGEB17, HRH1, CTSS, SMYD4, TASL, DRD5, EXOC3L4, NSD2, SAXO1, CORO1A, CYP3A4, CD164L2, PTPN21, ASF1B, ABLIM3, INTS2, CDC123, GALT, TRIM17, DLL3, DTD1,
TANGO2, WFDC9, GIMD1, CENPB, ARL15, RGPD1, GUCA1A, CHD1L, ABHD14A, OR9A4, DROSHA, NDUFB7, SDF2L1, ADD3, LHFPL3, PFKFB1, ADGRG1, WNT9A, DECR1, SUSD5, PDHA1, CREB5, IFNA8, MUS81, PACS1,
OR5D18, NDRG1, CCIN, ZNF764, UBE2E2, SEMA3D, TMEM61, AFF3, MRPL15, ATP6V1G1, CCDC180, ATP6V0A2, DNER, TULP4, LTB4R, OR5AK2, HBA1, MAN2A2, ART1, POLR1G, PGAM5, PCGF1, FBXO2, MAMDC4, AP2S1,
NMB, BTLA, SGTA, ZNF439, NT5C, RIIAD1, ARHGAP21, C1S, SYT2, TMEM196, OST4, APPL1, RCHY1, TFAM, SPTA1, STOML2, RAB15, CHI3L1, ALX3, SLC35E1, NELL1, HPX, DLL4, DIRC1, GBP5,
DNMBP, CTSW, SLC45A2, SUGP1, JUNB, PEX1, CNN1, UPK3BL1, GPAT4, TMEM11, NEDD1, CCDC160, TMEM150A, RRM2B, NUDT8, SLC6A18, SORT1, SRRD, BCHE, RAC1, DMXL2, DEK, ARF1, TMED4, ETS2,
CNOT2, CCL4, CAPZA1, SNX13, CBLIF, DUSP7, ODAD3, ADNP2, EPDR1, MNDA, ZDHHC12, WDFY2, HAS3, MTNR1B, NXPH4, XRCC5, PARVB, FGR, BDP1, COX6A1, PSMC6, CFAP52, GPR52, RETNLB, HSPBAP1,
THNSL1, FANCG, COMMD3, AMZ2, THAP5, MPRIP, FBXO8, CD68, TNS4, EXOSC8, PARP2, TERF1, KSR1, DLX2, KREMEN1, PIK3CD, RB1CC1, SERINC5, FAS, NRIP3, CDK6, OR51E2, SPACA5, LINC03042, CATSPER2,
SLC36A3, CENPW, AGO1, KLKB1, NIPBL, TRAPPC5, FAM120A, CAVIN3, ABTB1, ARPC1B, SSR1, OR4A5, MED12, PPP4R1, PSME3, SLC6A8, ARAP1, ASB7, FAM13B, PLAT, RPS6KA5, DKK4, C3orf52, LEFTY2, CATSPER1,
E2F4, RCAN3, LHX4, FCRL1, CD33, ZNF175, HMGB1, MRPL54, SLC4A1, MYMK, EIF4H, KLHL27, NOX4, SLC35F1, KLLN, CD7, OR6N2, KRTAP13-1, PLA2G5, MARK2, PTAR1, ARHGEF6, E2F3, ALS2CL, PCBP4,
C1D, TMEM240, FCHO2, GJA5, ZNF624, PRSS50, ZNF789, CNOT3, TSKU, FMC1, DCAF12L1, SRGAP2B, MYBL2, ABCB8, BTBD8, MPP7, PRSS55, MTX2, TMEM35B, TRIB1, TMEM88, SIGLECL1, HTR3E, NKX2-2, NBPF4,
RBM18, COP1, FN3K, KLHL41, MTRNR2L1, DOCK7, SHQ1, TEKT4, POM121, OSBPL3, CCDC40, XYLT2, SFTPA1, PPP1R36, NPFF, RTN3, KRTAP12-2, PASK, EIF3A, NALF2, DUS3L, NNT, PTBP2, BCL6, MNT,
MIR1296, NPHP1, MIR3646, EBLN2, MAGI2, PRPF3, MIR4488, LINC02915, ACTL8, ANKFN1, NHSL2, TAF6L, MICU1, ANKRD65, TMED7, STEAP4, DCTN6, MAF, SYNDIG1, SCRIB, SFTPA2, FOLH1, ZBTB45, RTP2, ZGLP1,
LRIT2, TTC39A, KCNE3, DCUN1D3, PPP4R3B, METTL27, POLR1A, NTN3, RNF214, SPTSSA, H1-3, MFN2, SNX29, PLPP4, RPE65, C6orf118, ZFP2, MORN5, ZNF345, TRMT1L, MIR6084, CPZ, CDH8, C19orf44, MIR3922,
FAM216A, VAMP4, MIR6716, CLPX, PLOD1, INKA2, EAF2, TRAM1L1, MRPS30, YIF1A, UTP25, SETD3, RALGPS1, PLA2G1B, TMLHE, OR2L5, NDUFB10, MIR8077, BMS1, MIR4506, TTC21A, UBE2Q2P16, LPAR6, UBN1, KIF24,
MRPL35, ZC3H15, REEP6, USP10, TIMM23, DGKI, PORCN, MIR4666B, MIR5009, NKRF, YPEL5, TRAFD1, SLC30A3, DMD, RDH8, KHK, ADRM1, OR6V1, CREB3L4, WDR35, MIR4422, HSD17B7, PLCD3, MIR503, SEZ6L,
OR4A15, EPHX2, OGG1, NOTCH2, FAM50A, EBF1, MIR3689D1, LGALS9C, KMT2E, RIOK1, NUDT3, SLC2A7, RHNO1, ATN1, MIR548A2, PPCDC, SLC22A23, WFDC2, BMP8A, SLC27A6, CSF3R, TMEM243, PNLIPRP3, INPP5B, EFEMP1,
HTRA1, PLA2G4A, PINLYP, ZNF207, SLC39A13, NHEJ1, CYP7A1, CSTF2T, KDELR1, RRM1, PLXNA1, RPS27A, PDAP1, MIR3160-1, RNF111, MS4A15, LILRB2, PDLIM3, LENG9, SLC25A28, TJAP1, JAML, LPIN3, PPP1R3F, APOO,
KLF10, KIF20B, LILRB5, CDK20, RPL32, SLC16A5, CLPB, CLTRN, FIP1L1, MIR6827, LINC02875, H2AC18, BOP1, FGFR4, TUBG1, CPLX1, MVK, WDR25, CMTM1, OR3A3, TRMT6, PAK5, ZNF674, MIR1281, EEF1B2,
SRSF3, MOCS2, HIF1AN, JAGN1, TFRC, MIR6877, CDC45, MCTP2, PCGF2, COQ2, RBPJL, OR6X1, ATP1A4, B4GALNT4, RRAGC, NR2C2AP, ZNF414, CDA, H4C7, SYNPR, TMPRSS11E, MED4, ZNF205, PGBD2, EHMT1,
AQP11, TF, BLM, CCDC181, RCC1, PANX2, WDR83, MANSC1, PRM3, IFNL1, TCEA1, TOX2, STK40, TAF1L, SLC60A1, SNRNP70, THAP12, PIAS4, RD3, MEF2B, CCNYL1, HEXIM2, OR2C1, WDR38, PEPD,
MMP1, LSAMP, KCNMB1, KIF11, UBD, DNAH10, PRKACA, KTN1, KLK11, GSX2, RNF138, CARM1, MIR487B, VEGFC, HGD, CPT1C, VPS13C, CEP83, RELT, CDC7, RAB3GAP2, ATIC, CFAP73, CCDC175, EWSR1,
UTS2R, HSD3B2, SDCCAG8, C3orf18, MIR335, MST1L, TRAF7, ROR1, SLC22A14, NF1, PRSS36, MIR4468, OR10G9, LPAR3, CELA3A, ZNF554, SMKR1, LAX1, PURB, BCL2A1, MIR6843, ACP2, SRSF4, ANKIB1, GDPD3,
MOK, NKX6-3, ATG4D, TIGD3, OR52B4, MIR4770, CEP128, LRRC43, UFM1, GFPT1, AKAP11, RRAGB, SUCO, UBE2S, SLC30A4, ACVRL1, TANC2, FEN1, TBPL1, UQCR10, MIR6131, ATL1, EPS8L2, APPL2, NSUN4,
SKAP1, MIR6841, IRF5, MIR6849, ZBTB14, IL17A, PRAMEF13, NKX2-1, STRADA, DRC3, NDUFA13, OR52W1, LYST, TPRG1L, VARS1, MLLT6, GTF2A1, VSTM5, SLC4A3, RYBP, CDKN1B, ABCA7, HCRT, PIGV, ESD,
TET1, IGDCC4, ALDH3B2, TPRA1, MIR4758, PPP1CA, ERI2, LIG1, HSBP1, TRNT1, ADAP1, LCE3E, SOX6, SULF2, AHCY, MRM2, MAP3K14, ANAPC2, GALE, SFXN4, YJEFN3, IL17RD, ASCL1, ANKRD39, GJA8,
GEN1, VKORC1L1, NFYC, EIF5A2, TMEM165, C3orf80, IFNGR1, C11orf65, MIR4756, USP14, PLA2G4D, ADA, GOT1L1, RUFY1, MBD3L1, TAS2R40, MTCP1, EGLN2, H4C6, L1TD1, OR10A7, NAT16, NIT1, EIF2D, CFAP107,
MIR4323, NDUFS6, GINS4, SP9, RSPO4, MIR93, MID1IP1, DSN1, CRYBB3, DCUN1D1, ADGRG6, SREBF2, C1QTNF8, FUCA2, CPA4, GPR135, MIR3606, ACVR1B, FXYD4, XPO7, BCAR3, BLMH, CDYL, ZNF746, GP2,
BAIAP2L1, DISP2, RPS4X, EFNA1, CD40, CFAP144, FUT5, GPCPD1, MFSD2A, BARHL1, TMA16, HS6ST3, WNT8A, TPTE, MIR30C1, TFB1M, C7orf33, TMEM39A, B3GNT2, GIPC1, GTF3C6, NPVF, SLC20A2, PRAMEF16, NDUFS2,
WASHC1, MECR, VEZF1, CCDC112, PSG11, MIR6888, RPGRIP1L, HOXC12, TAP2, PSMC5, GPR15, NUP205, COL21A1, LAMTOR3, ARID5A, ANO7, CYP26B1, KRT28, MIR6068, YOD1, CRACR2B, CEP43, CSRP3, WDR20, SMARCC2,
SEC14L1, RNF170, ECT2, PEX14, GCNT3, IRF9, STX19, MSTN, TUT4, LRRC58, ARPC4, ACTL7B, TNFRSF11A, AHRR, PRKCZ, KRT38, WWP1, PGLYRP4, TRIM73, TMEM9B, NDUFAF3, CNTNAP4, MIR5581, NDUFAF6, RAB28,
AQP9, CNOT11, QSOX2, KRT13, ATXN1L, PFN1, COL24A1, LRRTM3, MTRNR2L2, MIR3975, IFNA4, ADAR, MIR193A, SLC7A5, MIR1908, SLC2A14, MIR4684, TIFA, OTUD3, ERV3-1, SPIN4, PSG1, CEBPG, THPO, CASTOR1,
C1QTNF7, TONSL, CCNC, TRABD2B, SUPT5H, GK, BCL9L, LCMT2, MIR636, NPEPL1, LRRC14B, ZNF445, PSMG3, LYG2, LARS2, SLIT3, GALM, GPR148, MAP2K5, PKP3, IL3, FNDC8, CYP8B1, EPS8L1, ZNF311,
CNPY4, PGP, MED19, FRG2C, PPP1R9A, LCE2B, OTOL1, EXTL2, IDH3B, IL23A, TIMM50, CCDC126, IFITM2, OAZ3, CFTR, IL12A, HSPH1, MIR6076, NUAK1, PLA1A, ZNF841, MAP3K11, EDEM1, MRPL50, GLIS1,
SEC14L3, MYBPHL, GIPC2, MIR6817, MIR2054, KRT26, RIGI, CTDSPL, MAML1, IL23R, LRIF1, NSUN3, CST9, XRCC6, ESPL1, GNA12, MIR3165, TMEM147, UBALD2, KCNJ14, STK4, CCNH, PCCA, TPSD1, COX16,
DDX49, MIR149, PRRT4, CMTM6, KRT19, FSIP2, CDC42SE2, SCNM1, ZNF226, P4HA2, FRMPD4, TPM4, QRFPR, ATP8A2, ENG, CST3, LINC03124, TTPA, POP4, CHN1, RCC2, FAM162A, PSPC1, PROX1, WFDC10A,
LGI1, AXL, FANCE, SERPINC1, ZNF331, CCDC54, SLC25A2, ALG6, RPS26, AP2B1, ZNF462, IQSEC2, CUX1, MIR7702, SLC25A19, SYT5, IER5L, TMEM119, KLF5, IFRD1, ANKRD52, MCM3, EPC2, OAZ2, MIR4500,
TSPAN13, WAS, PGAP2, GPR137B, FAM110C, SULT1A1, LRRC46, YIPF6, FER, CCNA1, MIR6857, DMAC1, FUT2, MIF, CIMAP1D, LGALS7, LRP10, CPLANE2, ADAMTS17, MIR4493, SPRYD3, CCDC178, KATNBL1, C8orf89, MIR4650-2,
FAF2, CCT6B, RXRA, DIAPH2, CD101, S100PBP, NFXL1, RECQL4, SOX14, UGGT1, TMSB4X, RAB44, ESYT3, PSMD14, GRHL3, SLA2, ZNF189, SRP14, C1QTNF2, ATP5MGL, MIR133B, HOOK1, PRKCG, RPP21, PTGES3,
ZDHHC3, ERP29, MARCO, HAUS5, MIR4697, CCDC106, MIR6511A4, GYG1, SP8, PRKACB, CIMAP2, MRPS10, SALL1, HECTD3, DENND6A, C1orf50, HLA-DQA1, MYADML2, SDHD, ARHGAP12, SSX4B, ADCY4, RMI1, SUSD3, KCNE2,
LOC100130357, METTL25, OR4F17, AMELX, CITED1, TASOR2, SDR42E1, PDZD8, MAGEA12, RBM33, RHBDF1, FASTKD3, ANGPTL7, UBE2D4, B4GALT5, BRI3BP, TEKT2, DAB2, ASCL3, STIM1, TBC1D17, TACSTD2, RPL23, ALKAL1, SPAG4,
KCNH3, CMKLR1, MED22, MIR190A, CNTN4, ATG14, FBXW4, OR10P1, CSH1, EXOC7, ATAD5, C1orf87, MRAP, YWHAG, VAMP5, PCSK9, HNRNPH2, USP24, ADIPOQ, TRAF1, TBC1D12, RPL4, MPND, DENND1A, MIR302F,
RBSN, PVRIG, FCN2, POM121C, CD180, UNC50, HDAC1, PINX1, DCAF7, HMBS, RABGGTB, MEGF8, SAPCD1, HAT1, RNF13, NHERF4, MIR4694, ESRRB, STX2, PDE1A, APOC1, PHGDH, AKT2, MORN4, IFT122,
PADI3, NUFIP2, RHBDD1, SPACDR, RPS3, BCLAF3, MIR6722, SEMA3C, MIR4296, GJB3, HIGD2A, TCF25, SMC1A, SNRNP27, MIR151B, NAPA, ODR4, ZBTB7B, DTNBP1, PDE2A, TAAR6, NTN1, UBR7, RPGRIP1, LSR,
ACAP3, PPIE, RALYL, WWC2, EMC6, THNSL2, VN1R5, FHIP2B, ASCL4, PGAP1, RFXAP, OR8K5, NOB1, GFI1B, MIR4530, EZH2, LAMTOR5, YWHAB, MIR7515, LGALS3BP, ZNG1A, H3C7, COL25A1, DYSF, CEACAM5,
PLCXD1, MYH14, OR5AR1, AKAP1, DPAGT1, MERTK, TFAP2E, CBR4, DRICH1, IKZF5, TELO2, PIWIL1, KRTCAP3, GPRASP3, MIR320D2, CST9L, ABTB2, MIR3614, GAPT, CBLL1, RUNX3, CENATAC, TMEM130, USO1, KYAT3,
GINS3, RNASET2, CHIC2, SLC25A26, MAK, TTLL4, ECHDC2, MIR6738, H2AC14, POGLUT3, DHRS12, SYN1, ANKRD40, RC3H1, UBE2B, SLITRK2, MIR106B, ZNF143, IFI35, ISM1, SPICE1, KTI12, LMNTD1, CMBL, PPM1A,
CMPK1, SLC68A1, GJD2, CPNE7, LEP, TFF1, ENPEP, PIK3CG, KRTAP5-8, CYTH4, FMC1-LUC7L2, TNFRSF21, NCF1, CPO, MIR620, GYS2, MIR3617, MPO, RTF1, RPAP3, PKIA, MIR4785, SDAD1, PFN3, TMEM260,
NR4A3, HKDC1, MIR4255, MATN1, CENPL, PNKP, FAM216B, EIF4G3, CCDC33, ECI2, SPACA7, PRKCQ, PISD, OR10G7, IGSF9, MOAP1, UBA3, PLEKHM3, NPW, RIMKLA, NPHS1, AKAIN1, ZNF524, ADAM33, ARIH1,
G6PD, CSK, SLC25A24, GPX7, NRP1, RPL8, C1QTNF1, TBX15, VTCN1, EXO5, MAP1LC3A, ZXDC, CALD1, DDAH1, KLK10, CASTOR2, MIR660, OR3A2, ANKFY1, WWC1, SPTBN4, SPIRE1, VHL, DYNLT5, CEACAM6,
TMED5, ZNF576, ANK1, CHTF18, CD109, IFNA7, TRPM8, B3GALT1, VPS37C, MZT2B, VIT, SLC5A2, WDR91, OR1M1, PIRT, PCNX2, NHERF1, CD274, MYLK4, AMIGO1, C1QA, ACKR4, CEP19, NEK4, TMEM69,
ZBTB2, TMPRSS7, CACNA1F, TRUB2, MIR1976, METTL2B, SUPT7L, STXBP6, GPBP1, H3C8, AOX1, SART3, HPCAL4, PRDM10, PIWIL4, MRPS25, CCDC191, C1QC, ENDOG, DPM2, UBE2A, WHAMM, LARGE2, LIMS1, ANKS1B,
B3GNT8, C1orf52, RNF5, N4BP2L2, BRD3, EIF3L, ODC1, TRAPPC3L, NRAS, NOMO3, SSMEM1, TYK2, CDH7, BSX, GNB2, ADGRA1, EBI3, ELAPOR1, DCLRE1C, CENPBD1P, ETFB, COL3A1, SYNGR3, JAZF1, PLEKHG4,
ABCC1, MCM10, MIR3180-1, MIR4445, MIR637, HSPA8, PCED1A, EIF3K, INTS10, DHRS3, TMEM185B, GNB3, MIR3186, MIR4495, RBMX, GLUD1, ATXN10, TMEM35A, MAP2K4, GSC2, SMIM1, MIR1305, ZNF766, MIR589, MDM2,
HMGN4, NT5DC3, YTHDC1, NUDCD1, TRAF3IP2, OR8D4, ERCC4, OR2D3, GANC, CDS2, PHF19, ISG20L2, ST3GAL3, COA4, OSGIN2, ZNF711, SYTL4, FKBP3, MIR4677, GNG12, FCAR, AURKA, PRB3, OR1E2, OR2G3,
AIFM1, MS4A3, MDH2, CHRM4, CACNG7, REST, TMEM182, CSNK2A2, NOC4L, DNAJC6, MIR32, S100B, MRPS12, MIR4428, MIR4256, ARMH3, TMSB10, EP400, PCDHB9, POLE, ZNF529, SLX4IP, VPS33A, GRK5, IKZF4,
PPAN, PTRH2, HMMR, STARD9, ZNF705B, COPS4, ZNF425, MOB3A, FAM47B, GABRA2, PBX3, MIR1914, MLANA, PTGES3L-AARSD1, ARMCX6, GATA3, NMNAT3, NDUFA5, UGT2B17, SLC17A4, ELOA2, UBE2O, PLPPR4, MIR365B, RAB25,
DNAJC7, TSC22D4, GPR61, WDR82, BANF2, NOTCH4, YPEL3, MIR411, PLA2G15, OR2T5, MAP3K12, SOCS2, KLHL10, KNL1, COL23A1, SLFNL1, DNAI4, NDUFA6, IGFL4, GUSB, MZB1, HEATR6, FANCD2, ZEB1, MIR1238,
ZNF488, MRM3, TEF, MYT1, HARS2, MED21, GLIPR1L2, CLSPN, DVL1, SERPINH1, POLR2J, TIMMDC1, MIR572, DPH6, COPZ1, KDELR2, MYLIP, IGF1R, NPR1, CKS2, TMEM138, IPO7, MIR943, ARHGEF2, XIAP,
ADGRL2, MIR1228, ALG5, SF3B3, ADGRB3, OAT, TBX5, ARL2, SHPRH, MIR3609, MIR664B, MIR5588, HK3, PDZK1, ZNF511, PARP12, PPOX, SMOC2, DCTN1, SYNDIG1L, PAK2, EIF1AD, RTL8C, SPAG6, WASF2,
EPRS1, MIR4672, TOGARAM1, MIR3913-1, PRCD, RAPSN, SARAF, WDPCP, SLC4A2, MIR885, CYB561D1, MIR544B, PCDHGA10, EPC1, HPS4, LCE4A, DSTYK, GLRX3, DNAAF11, BBOX1, EFHD2, PCNA, VCAN, MIR3168, NAT8,
IDH1, BARHL2, INO80B, ITM2B, ECM2, VN1R1, KIR2DL3, IL17REL, TEAD3, LAMTOR4, OR9Q2, MIR4511, ARNT2, MIR575, PDGFC, POLR2J2, PPIAL4D, CCNJ, CELA3B, ALPK2, PUS7, LRRC10, COA8, NUTM2A, MIR4481,
TRIM74, FREM3, MIR3619, TXNDC17, PEX3, EMC7, FABP7, C21orf91, GPATCH1, SFT2D2, HNRNPAB, PSMD4, HTATSF1, GATA1, UBC, CXXC4, PSMD1, TAF1B, OR51M1, SLC25A42, PMM2, ZNF43, TMEM225B, MIR4313, NDUFA7,
RASGEF1B, MIR3183, MED8, WDHD1, RPS18, INTS7, TMEM218, NPHP4, RRAGA, MIR6741, NCKAP5, GPR26, MIR3116-1, MIR8088, TCEA3, CROCC, PEG10, TBX6, PLEKHG5, KCNK4, FGGY, DIPK2A, SFN, MIR608, MIR640,
DNAJC18, TMEM229B, CTDSP1, LITAF, MIR2392, PLD5, NEU3, TRAF3, ARK2N, MYOG, TPTE2, CHST6, ZMYND12, EIF4E2, FICD, GPX8, NPM2, MIR4762, HOXB4, PGC, RPS27, NENF, BNC2, ENTPD1, SUN1,
PUSL1, SCN3B, SNX22, ACIN1, ARAP3, CCER1, KHDRBS3, MIR618, LGALS1, GIGYF2, PRXL2A, EIF3I, SETD7, OR7E85BP, MIR597, PLAAT2, HID1, ZDHHC17, MACIR, LRRD1, NLK, PTPRZ1, MIR6805, DUX4L8, ARHGAP11B,
STUB1, TPSAB1, RAN, WDFY3, TRAF6, MYH8, NOLC1, MEST, MIR29B2, PDPR, INO80C, SPATA2L, CCP110, CCS, MIR4509-2, ACBD4, MIR4467, SH3TC1, TMEM201, CNTN2, IKBKE, CREBBP, IRF4, GLYATL2, BPIFA3,
PSMD11, NCOR1, KRT1, OLIG2, MRPL41, OR2AE1, SNAPIN, MIR4663, SAMD10, KIF17, TAGLN3, TMEM116, ALCAM, PRIM2, GSN, ZFP30, CNR1, MTMR11, NEUROG1, LRRC42, ELN, CSNK1G1, ME2, EFCAB7, FCHSD1,
MIR518C, TRAF4, SURF1, GSAP, AGO4, GLYATL3, KATNB1, CAMK2N1, LRRC28, OR10J5, MIR4674, VRTN, SEC13, ENHO, MIR6831, BLK, CD200R1L, MIR3659, SLC26A1, ESR1, FYRD1, CLPP, ATG4B, DIO2, TRMU,
PMF1, PDE8B, MIR6875, FIGNL1, EFCAB5, NGFR, CEP170, MRPL13, PPP4R2, RAB26, MIR5590, CDKN2C, MTERF1, MIR516A1, YBX2, UXS1, ARK2C, SH2D3C, OTOA, RPS28, RGS6, OMP, ANKRD33, GPATCH3, CCDC89,
CARTPT, PINK1, 100616177, EGF, TLE5, LY75, CCDC198, SLC34A1, MIR942, SRM, WASL, C19orf81, MMP16, KCNA10, UBL3, MVD, ADD2, TP53I11, LIMK1, BATF3, ELOVL7, DLX6, LUC7L3, ITPKC, IGBP1,
SLC9A2, SPIB, TMEM52, ZNF750, SLC7A6, IL2, SPHK2, TCF15, PNPLA8, FBXO7, S1PR2, NOL9, DHRS11, KLF16, ZBTB35, SLC39A10, HGH1, MIR1233-1, H2BC14, TRIM52, MIR7974, TAC1, FXYD1, ZMAT2, NR2E3,
STOX1, EIF2B5, NDUFAB1, FBP1, CHAC2, SEMG1, DIABLO, ZSWIM7, CPSF2, NKX6-2, ZNF577, IQCC, SUZ12, SHPK, SUSD6, KRR1, RPL19, HAUS8, SMG1, ATP1B4, RCOR1, POGLUT1, CLCN1, C6orf47, STARD7,
RNF225, SLC39A11, GPR157, SCGB1C1, DET1, PSRC1, PPP1R3E, HAUS3, USP44, KCNH2, MTOR, ICAM3, MIR521-2, TMEM60, VTI1B, TAS2R38, MIR609, FAM86B2, PRICKLE3, HSPE1, RAB6C, BORCS8, H2AZ2, FRMD5, NPTXR,
CAMK2A, HOXA10, ZNF850, OR7G1, PAX7, RHOU, CHLSN, QDPR, SLC30A1, TMEM131, ZDHHC24, PRAMEF6, MIR1206, ALOX12B, PTCH1, RASA4B, LRFN2, CELF6, C10orf88, RPP14, RIMKLB, SLC4A8, TAC4, MIR4494, LRP12,
MIR3193, KLHL26, MIR137, MIR3927, TTF2, RSPH10B, COX8A, PAOX, MIGA2, LGMN, CCNI, IBSP, RAB34, MYF6, ADAM21, MIR548I4, HPSE, CCDC183, MIR3652, SLC5A8, F8A3, GAS8-AS1, PPP2R5E, CATSPER4, DNM1L,
MIR891B, CLDN19, POU3F2, ZNF273, COQ7, PARK7, KHDC3L, PSMB8, COA6, UTF1, ARID1A, ACOT2, MRTFA, MXRA8, POLR1H, NTPCR, KIF22, NPR3, KRT80, ELL2, NKAIN1, PRSS37, MIR3180-4, PGK1, ZNF697,
RAB27A, MIR378I, EXOC3, CRNKL1, TLE3, SLC29A4, TSR1, TCERG1, ZFP42, MAP4K2, CDKL2, MIR3689D2, HAO2, RTP5, TCF3, HPS1, PPIAL4F, GLT8D2, KIAA2012, GALNT18, MIR219A2, POTEH, UGT2A2, TMPO, SHOX,
PTGER3, MIR4760, LMNTD2, FCHO1, TAAR1, MIR1470, FKTN, MIR4779, MIR663A, MIR663B, ST6GALNAC5, SPTBN1, METTL1, MIR3192, NSA2, RO60, SFXN1, BHLHA15, ALYREF, IDH2, SETD6, DHX38, PUM1, PLAAT4, ACTB,
YBX1, TAL1, SFMBT2, CAP1, POLE4, ELOVL3, MIR4449, SAT1, GSS, ASIC1, NHERF2, NLE1, MED1, MYADM, NKD1, MMD, S1PR1, MIR545, FBXW7, MIR7856, MTX1, CCDC71L, PTPN14, SIRT1, FAAH,
LRPPRC, DIXDC1, PEF1, RPL27, ABCD3, GOLGA6L9, CXorf51B, NAA25, DXO, MAP2K1, NUDT21, PGBDF, BDKRB2, MPIG6B, SPRED2, NAALADL1, CRCP, ZNF503, MIR301A, SMN2, MIR101-1, NBPF1, GALK2, MIR7162, FYB2,
SERF2, OR4C15, ZSCAN23, RMDN1, MIR4483, NGLY1, FGF6, TK2, MIR323B, MICB, RXRB, MIR222, SAP130, NARS1, AKNAD1, CDK5, SECTM1, NELFB, MIR5700, IL4, MIR4999, CXorf51A, MIR3176, TPR, SLC7A9,
MIR516A2, SPDYE6, MIR548I1, ZFHX3, MIR4769, MRPS14, OC90, GTPBP3, KLHL6, PCDHA6, NCLN, DDX11, MIR4263, FOXK1, MIR4710, MIR378B, GDPGP1, MIR601, CHIC1, 100616298, FDX2, PDK4, MIR5692C2, SLC12A9, EIF1AX,
MAPKAP1, CASKIN1, OR4L1, MLST8, ORC3, SLC7A1, MIR5586, THAP11, HMX3, QKI, NCR3LG1, TEX9, ANKRD50, UBLCP1

Screen: Cancer cell response to natural killer cells in K-562, IL-2-activated NK cells 0.3 Ratio of effector cells/target cells
Genes with a negative beta score indicate knock-out of the gene results in increased sensitivity to natural killer cells, genes with a positive beta score indicate knock-out of the gene shows reduced sensitivity to natural killer cells
Cells: K-562 (Chronic Myeloid Leukemia Cell Line)
Setup: NK cell exposure, 6 Days, IL-2-activated NK cells 0.3 Ratio of effector cells/target cells
Phenotype: cell proliferation
